Set: CRKL
Species: Homo sapiens
Database: Harmonizome dataset LINCS L1000 CMAP CRISPR Knockout Consensus Signatures
Description: v-crk avian sarcoma virus CT10 oncogene homolog-like. This gene encodes a protein kinase containing SH2 and SH3 (src homology) domains which has been shown to activate the RAS and JUN kinase signaling pathways and transform fibroblasts in a RAS-dependent fashion. It is a substrate of the BCR-ABL tyrosine kinase, plays a role in fibroblast transformation by BCR-ABL, and may be oncogenic.[provided by RefSeq, Jan 2009] (NCBI Entrez Gene Database, 1399)
Link: https://ncbi.nlm.nih.gov/gene/1399
Set type: gene perturbation
Association: gene-gene associations by differential expression of gene A following perturbation of gene B
Measurement: gene expression by L1000 assay

Increased expression (250):
LMO3, POSTN, SELENOP, RGCC, RNASE1, CYP4B1, ZNF395, CFI, SLC27A3, TIMP3, VEGFA, TMT1A, SH3BGRL, NEDD9, APOD, SERPINA1, MET, PDGFD, PLPP3, HNMT, SPINK1, LTBP1, INHBB, CLEC2B, ZNF277,
SKAP2, TFPI, PEG10, SELENBP1, PLAT, ANXA1, SLC16A4, INAVA, MPZL2, TGFBR2, CDC25B, CPE, ZFP36L1, COL1A2, ALDH1A1, GLUL, AGRN, ABCC3, SPRY1, ITGA3, FOLR1, NT5E, FCGR2A, ZNF12, RNF128,
WSB1, CDC42EP3, SCPEP1, TLR4, CD44, PSIP1, ANXA4, CAST, SEMA3A, ORAI3, BBOX1, SLC38A1, EAPP, CITED2, FN1, CD58, PTN, KRAS, MMP1, CRKL, FCGBP, NEBL, F13A1, LPXN, LPAR6,
YPEL5, SALL2, OSBPL10, HOXA5, LY96, ITGA2, GREM1, TNFSF10, KCNJ15, SDC2, BTG1, ACOX2, PLXNB2, SLC14A1, CPA3, ADH5, MECOM, FLRT3, RCBTB2, COL4A5, SSBP2, NMRK1, IL7R, RGS16, PTPRN2,
ACOT13, AKR1C3, LMBRD1, SLC2A3, RFNG, GASK1B, CLC, KCNJ16, FLT1, DPP4, TLN1, IER5, EGLN3, BHLHE41, LYPD1, SSPN, TESK1, DNMT3A, IPO13, CTSH, NARF, RNASE6, DIPK1A, LEPROT, CETN2,
PPP1R13B, CBX1, ADORA2B, DNALI1, SOX2, SERPINB8, CAMK2N1, PRNP, ADAM9, LDOC1, PI4KA, BPHL, DNAJB9, STON1, CDC20, NELL1, ID4, CP, MAF, APOBEC3G, ANPEP, CREB1, OXA1L, RNF19B, BEX1,
CUTA, PNRC1, HOXB2, SGCE, ANKS1B, CXCL14, EPS8, RGL2, ST6GAL1, CXADR, SEC14L1, TTYH1, PCYOX1, CD86, CPQ, SNX13, ZNF580, ASPH, ALB, H2AC6, HBP1, SAMSN1, AKAP1, A2M, TES,
NEU1, SFTPA2, GSTK1, SCRG1, CHST1, NFATC4, AHR, PLEKHB1, ADIRF, TOB1, GIMAP6, DENND1B, MBOAT7, CD74, GNS, OPHN1, CD14, TMEM50B, ADGRF5, COLEC12, ZNF467, TMX4, AREG, PELI1, PIK3IP1,
STC1, ATXN10, SLC6A8, PIK3CA, HSPA6, BEX4, FAM107A, COL5A2, AUTS2, SHC1, DKK3, CERT1, PTPRK, CCNG2, PHIP, SLC38A10, MAOA, PCP4, PCK1, KCNJ2, EPAS1, GPC4, PON3, ZNF652, TULP3,
KCNN3, ACSL3, ENC1, GNA13, SERINC1, MMP10, EXOC5, AKR1C1, CX3CL1, H2BC21, PPT1, SLC7A7, CDK14, VCAN, RIPOR2, GLIPR1, AMZ2, AGAP1, ST6GALNAC2, DDIT3, NDUFA6, SNAP29, PBX1, SFTPB, PNMA2

Decreased expression (250):
TUBB6, COQ8A, PROM1, EIF5A, CYBA, TFF1, ADO, GOLM1, PRPF4, EPB41L4B, CXCL5, EEF1A2, ACTA1, SLN, ABCC5, MYL2, GAL, TNNC1, JUNB, CKM, RAD23B, MYBPC1, DEFB1, CHEK2, HOXC6,
SACS, KLHL41, TMSB15A, C2CD2, MYL1, HMOX1, RELB, GATA3, FAM171A1, RHCG, CSRP3, ATP1B3, CHI3L2, PLA2G2A, TSPAN13, FAM30A, PDLIM5, ENO3, UGCG, GRWD1, G0S2, FABP5, QDPR, LTF, IL32,
GRB14, TSPYL5, PIEZO1, MYH2, ESR1, PTGES, SLC39A6, RASIP1, MB, MYB, MYOT, CCP110, ARID4A, PRMT1, SORD, CTH, DLK1, HERC5, NUTF2, H1-0, ACTC1, HNRNPL, KRT14, MACIR, NAV3,
ALDH1A3, HSPB7, SMCO4, CRISP3, SLC7A5, TPM3, UBE2S, TNNC2, SERPINB2, PSAT1, RETREG1, KLK11, MFAP3L, LGALS13, KLHL21, MYOZ2, FUS, CPS1, HNRNPAB, PFKL, NKX3-1, TTN, COL6A2, U2AF1, PPM1H,
DES, KLF2, ERG, ARHGEF10, TBC1D4, SLC7A1, DNTT, CKMT2, SEC61A1, ARPC5L, CRISPLD2, CARMIL1, NPM3, IL1RN, ACTN2, ANXA6, NLRP2, TFF3, ERLIN1, MFAP4, TACSTD2, NAT1, LGR5, RMI1, MYBL2,
MSX1, AGPAT5, CRCT1, ANO1, CEP76, BASP1, KLK10, TPD52L1, TCAP, GGCT, CASP2, UBE2M, TNNI2, ACSL1, CCL19, SLC19A2, DNA2, SELL, PSD3, LMNB2, PI3, TPM2, PRPF19, TSPAN8, KRT16,
RCAN1, KBTBD11, NUP58, TXNL4B, TRIM16, TCIM, SEC16A, RAD51, PSMD3, AAGAB, ARMCX6, COX6A2, MYOM1, ABHD10, MARCO, TMEM268, IRS2, SFRP4, CDC6, MUC5B, LTBP2, NEFH, TUFT1, GSTP1, PDE4DIP,
SMPX, SLC31A1, GCA, DPT, SRPRB, BLTP2, FAM111A, SOAT1, PCNT, HAMP, SNRPB, EHHADH, MYOZ1, HSPB8, AADAC, WWC1, SPRR2B, REEP1, GYG1, RBM14, PYCR1, STAC, POLE3, TRH, ATP2A1,
CSTF2T, TARP, SERPINA3, COX7A1, PPP2R1B, CEPT1, STK10, GREB1, LOC283683, RAB8A, EXOSC4, ASPN, TNFSF13B, RBM26, CBFB, PPIF, SIK1, PDLIM3, CDH1, MED13L, ME1, RBM38, AURKB, CEP135, SHCBP1,
ENTR1, PKP1, MGAM, KRT34, IPPK, LEPR, ENG, MAP7, TMPO, JADE3, MMP9, DACT1, MCM10, GLTP, ABCA8, EMILIN1, MAGEB2, TYRP1, LSM4, HBS1L, CTPS1, TNNI1, ORC6, AFG3L2, FLNB
